AW-13-3788_0.1uM
Homo sapiens, Harmonizome dataset NIBR DRUG-seq U2OS MoA Box Gene Expression Profiles

Dose=0.1uM, N,N-dimethyl-4,4-diphenylbut-3-en-1-amine, Nav1.2 (Brain Type II) Sodium Channel Blockers targeting SCN2A (Novartis, 13465)

Link: https://pubchem.ncbi.nlm.nih.gov/compound/13465
Set type: drug perturbation
Association: gene-drug perturbation associations by differential expression of gene following drug perturbation
Measurement: gene expression by RNA-seq

Increased expression (4):
PPDPF, PSMB3, DCXR, UBA52

Decreased expression (2):
- DNASE2 (deoxyribonuclease 2, lysosomal)
- NFKBIA (NFKB inhibitor alpha)
